Gene list: Bestatin (hydrochloride)_NCI-H661
Species: Homo sapiens
Database: Harmonizome dataset Tahoe Therapeutics Tahoe 100M Perturbation Atlas
Description: Bestatin (hydrochloride) perturbation in NCI-H661 cell line (Tahoe Therapeutics)
Set type: drug perturbation
Association: gene-drug perturbation associations by differential expression of gene following drug perturbation
Measurement: gene expression by RNA-seq

Increased expression (100):
HSP90AB1, TSC22D2, HSPD1, NFKBIA, ZFAND3, PABPC1, ATP5F1B, POTEF, PDGFC, PUM1, CDH6, WDR43, PGAP1, ADAM9, CDC73, COL5A2, POLR2B, ITGB1, RERE, NOP58, PEG10, FNDC3B, HNRNPU, MKLN1, CDH10,
RYBP, DNAJC5, HNRNPM, PFN1, MED13L, MEMO1, ARHGAP15, HSP90AA1, NUP58, HNRNPA2B1, SRP54, PICALM, FAM171B, ENAH, MTF2, ZNF292, OLA1, PSMD14, VAPA, PHLPP1, SHROOM3, ZEB2, HNRNPC, PRKDC, HNRNPDL,
RBMS3, PSMA6, SFPQ, ACSL3, TBL1XR1, YWHAQ, WAC, ANKRD11, NCKAP1, USP3, STRN3, PCBP2, PRTG, DPYD, EIF4G2, RBM25, TFG, UBR5, XPO1, NPM1, TPM3, GLS2, EVI5, CCT5, ZC3H15,
FIP1L1, IWS1, SUPT16H, TRA2B, FXR1, CAPZA2, DYRK1A, PDE4D, YES1, YBX1, CRY1, METAP2, ADGRG6, AKAP13, PAWR, SRRM1, RHEB, MKI67, SMC3, SMCHD1, HDAC9, MEF2A, CTNNB1, MEIS2, LAMC1

Decreased expression (100):
TMSB10, HSPA5, IMMP2L, PTMA, VIM, CTNNA2, RPS16, GPC3, PCDH9, TPT1, GAPDH, PCLO, SPAG9, ERBB4, COL3A1, HSP90B1, ZC3HAV1, LRRC4C, RPS8, SNX6, RPLP1, HS3ST5, KDM3A, ANKRD12, ISG15,
CTNNA3, ADGRL2, B2M, SMYD3, MT2A, FNDC3A, RPL31, RPS27A, ENO1, RPL37, PLPP1, RPL35A, NCAM2, TTC28, SYT1, CALR, PRELID2, RPL11, GALNTL6, WSB1, TENM2, CNRIP1, LOC102724023, ACTG1, RPS3,
RPS21, PGK1, RPL37A, RPL34, ARL6IP1, NR2F1, EIF1, ATXN1, ID1, ANKRD33B, YWHAB, RPS19, COL11A1, MBD5, HSPA9, ZMYND8, PNRC1, BNIP3, SIPA1L3, CEP350, NTM, TPM4, RPS12, HSPB1, SBF2,
IFIH1, TOP2A, RPLP0, MDK, ERC2, NEBL, RPL36A, RACK1, SQSTM1, RFPL4B, ARHGEF4, ZNFX1, RPLP2, AKAP12, BACH2, CUX1, DHRSX, RPL28, SRRM2, SAMD4A, HCN1, SUN1, HMGB1, FBXL17, RPS29
